Set: Genes Up-Regulated In Expression In Expanded CAG Repeats Vs Control ESCs After 4D Of Neuronal Differentiation GSE9760
Species: Mus musculus
Database: Enrichr library HDSigDB Mouse 2021
Study: GSE9760
Set type: gene signatures collected for Huntington's disease research
Resource: https://www.hdinhd.org/

Genes (793):
Dock7, Vps54, Rad23b, Irf8, Cct4, Fat4, Gca, Rnf170, Plp1, Celf4, Ro60, Dcx, Ist1, Pank1, Fam13c, Itpr2, Tubgcp2, Cntrl, Mab21l2, Arfgef2, Slc12a5, Tcaf1, Mylk, Timp2, St18,
Dhcr24, Papolg, Inpp5f, Btg1, Rfc1, Aspm, Rgs20, Fbln2, Cep41, Fanca, Ints6l, Pds5a, Magi2, Map1b, Rtn4rl2, Naa15, Rptor, Stox2, Rtn4, Prdm16, Ppp1r3b, Camk1g, Dpysl4, Pimreg, Mcph1,
Pex13, Pdpr, Map7d2, Nefm, Jam2, Cdh8, Dzip3, Pou3f3, Pter, Lig3, Glb1l2, Chst2, Scaper, Srgap3, Ddhd1, Clvs1, Lonrf3, Dgkd, Nicn1, Spag5, Tenm4, Tcf12, Nlk, Gpsm2, Apool,
Mettl22, Zfx, Fktn, Frg1, Rps20, Atp2a2, Luzp1, Ppp4r3b, Nedd4, Mamdc2, Sirt5, Prkg2, Impact, Sox11, Vapb, Eml5, Gp1bb, Nrarp, Dner, Ywhaz, Eif3a, Fbxw11, Clcc1, Hmmr, Tmem33,
Fzd10, Etaa1, St8sia1, Uevld, Abcf1, Emx2, Klf3, Slc45a3, Id3, St8sia4, Efcab12, Kat7, Dvl2, Tlcd2, Ly6h, Dmrta2, Scara3, Calr3, Ccdc89, Tgfbr1, Tph1, Nectin3, Pcdhb3, Zc3h15, Elavl1,
Smarcc1, Bmpr1b, Ccnd2, Arhgef9, Taok1, Pcdha5, Ednrb, Eif4ebp3, Purg, Smpdl3a, Ptrh2, Nipbl, Tex26, Eldr, Chd2, Usp34, Nxf3, Lhx5, Cpne5, Fancl, Acsl6, Cenpf, Nasp, Lmln, Tvp23a,
Cnpy1, Ddx46, Pcdh17, Zmynd11, Prpf38a, Usp8, Ddn, Tnfrsf19, Hmgxb4, Fbln7, Neto1, Lims1, Acss2, Cep57l1, Fabp7, Dctd, Tmem175, She, Med26, Fnip1, Nf1, Tmem178b, Nalcn, Scube2, Kif3a,
Gng7, Hs3st3a1, Phyhipl, Ttf1, Rspry1, Wasf3, Slc8a3, Tspan18, Tlr2, Lrrc23, Rsad1, Pcdh8, Zcchc14, Gpt2, Robo3, Irf2bpl, Bbx, Dnajb6, Pcsk1, Zfp62, Pcdhb2, Nim1k, Moxd1, Dbx1, Pnpt1,
Lrtm1, Letm2, Sema5b, Ntrk3, Zfp2, Slc7a6os, Rab3c, Tm9sf3, Fut9, Taf15, Pik3r5, Arglu1, Nhlh2, Ramp2, Dcc, Pbx4, Slco3a1, Gpm6a, Pdcd10, Apcdd1, Pus10, Wnt8b, Sgtb, Mab21l1, Prkg1,
Csnk2a2, Ikzf1, Senp7, Ints2, Cbx4, Ap1ar, Cacna1g, Colgalt1, Prmt9, Cenpe, Sbf2, Elovl2, Rbm5, Cntfr, Msx1, Nat9, Gid4, Kif20b, Gpc2, Pdap1, Tubb2b, Rmdn1, Txlnb, Smarca2, Ehbp1,
Ykt6, Mef2a, Lmo1, Tlk2, Mtg1, Tram1l1, Rab1a, Rai1, Cldn10, Cpne3, Papola, Ralgapa1, Cep68, Scaf11, Plcxd3, Map3k3, Tnrc6c, Srrm2, Srrm4, Pcf11, Fam149a, Pcdha3, Lnpk, Spdya, Copg2,
Gdpd1, Neil3, Ncor1, Lrrc27, Brd3os, Rassf2, Lgalsl2, Cmpk2, Slitrk6, Ppig, Wnt5a, Bptf, Itih5, Dnm2, Fanci, Mmp16, Cpe, Peli1, Tox3, Hmcn1, Hs3st3b1, Spock3, Tsc22d3, Cyp26b1, Lrrtm3,
Nup153, Pde4dip, Mdfic, Creb3l4, Slc10a7, Srrm1, Kcna5, Nfxl1, Phka1, Rbms3, Mbp, Commd1, Phf21b, Prkar1b, Dcaf12l1, Smc2, Mtcl3, Ranbp17, Hes5, Pcdha9, Irx1, Edil3, Sox9, Serpini1, Psme4,
Golim4, Ppp1r17, Trim9, Sgce, Sgip1, Hnrnpa1, Clip4, Cnot4, Heatr5b, Galnt2, Wdpcp, Rexo1, Atg4c, Taf2, Ifit2, Cxadr, Ric3, Rab6b, Snx5, Ehhadh, Nr2f1, Ap3m2, Igsf11, Metap2, Rdx,
Lgr5, Vav3, Zc3h6, Hpgd, Sptbn1, Ankfy1, Sorbs2, B4galt4, Gadd45gip1, Adcyap1r1, Atr, Ebf1, Cdh22, Srpk2, Tmem8b, Ankrd11, Braf, Prpf40a, Kif5c, Disp1, Pcdhac1, Irx3, Mllt3, Lhx1, Fads6,
Ahrr, Ptar1, Adamts20, Fyttd1, Unc5c, Etv1, Cfap97, Catsperz, Fbxw2, Rab40b, Ckap4, Lrp6, Slitrk1, Cbx2, Pantr1, Ddx19b, Spg11, Wdr19, Cldn9, Ptprn2, Wdr17, Tmem218, Cnot7, Srsf7, Zkscan1,
Fam181b, Pabpc4l, Ggnbp2, Dnaaf19, Ssbp2, Zic1, Srsf11, Thtpa, Thnsl2, Zfp3, Dmrt3, Tbc1d4, Hdgfl3, En2, Tnfaip2, Pycr1, Polr1a, Mpp3, Unc119, Ddhd2, Ttll7, Ptk2, Aldh1l2, Zbtb43, Kif13a,
Pcdha2, Ptprz1, Nudt7, Otx1, Dcun1d2, Dmrta1, Flrt3, Gcdh, Ppp2r5e, Rflnb, Zbtb16, Eepd1, Cpd, Ldb2, Sp4, Rbfox3, Ttc8, Mis18bp1, Mmd, Shprh, Suz12, Polb, Galnt7, C1d, Mfsd11,
Ikbkb, Slc1a4, Ppp3r1, Tma16, Pdgfra, Kcnq2, Nap1l5, Adamts3, Gnas, Hus1, Ntn4, Pafah1b2, Chka, Zfhx4, Sfi1, Lpgat1, Rnf227, Foxp2, Pcdha8, Alx3, Map9, Dusp18, Pafah1b1, Lrrn3, Dnaja2,
Ankhd1, Cdh7, Smc1a, Heatr6, Meis1, Kif5b, Rufy1, Tmlhe, Brd1, Bhlhe22, Glrx, Bach1, B3galnt1, Cnnm1, Trim2, Rasal2, Cenpv, Hjurp, Zmat1, Spry1, Fto, Tmem17, Tut4, Ttpa, Mgst1,
Trps1, Tra2b, Mycbpap, Gjc1, Lpl, Hdac9, Usp11, Cul5, Septin5, Eid1, Nt5c3b, Dtl, Slit2, Arl5b, Tnks, Jak1, Samd5, Nsd3, Eya4, Rspo2, Rab36, Wscd1, Ccdc40, Slc4a7, Cklf,
Gmps, Rfx4, Crebbp, Scai, Peg3, Pcdha1, Zfand4, Rwdd3, Cacna2d3, Pum1, Rps17, Neurod4, Ntpcr, Prkar2b, Atp8a1, Rbp4, Nktr, Akap9, Pdp1, C2cd3, Asxl3, Haspin, Tal2, Xpr1, Pla2g15,
Wwox, Abcd2, Casz1, Trh, Nr2e1, Ctcf, Edaradd, Gas1, Zc3h13, Mga, Ppil6, Trmt1, Syt7, Axin2, Npl, Sesn2, Pcdha11, Stau2, Cd83, Pax3, Pxylp1, Fus, Wdr62, Ebf3, Il18,
Lcorl, Rictor, Acaa2, Srr, Clspn, G0s2, Rnf225, Wnt7b, Terf2ip, Rspo3, Iqgap2, Emid1, Kansl1, Pbrm1, Tnrc6a, Pign, Pdlim4, Nkd1, Rapgef6, Katnal2, Fgfbp3, Smoc1, Igdcc3, Fignl1, Fam204a,
Pou3f2, Alkbh8, Arl2bp, Rai2, Maob, Golga1, Knl1, Igfbp4, Brinp3, Arhgef7, Prkd3, Snrnp70, Gbf1, Pacc1, Bche, Efnb1, Gabbr1, Kdm5a, Crabp2, Ubr5, Gsx1, Gdap1, Nfatc3, Vstm2a, Pcdhb19,
Sim1, Rhobtb3, Qtrt2, Ttc14, Clip1, Epha3, Pax7, Pcdhb17, Add2, Arl13b, Elf2, Wnk1, Flrt1, Cep112, Pcdha10, Rnf157, Neurog1, Mia3, Maoa, Ecpas, Ddb2, Igsf21, Aftph, Stat5b, Mapt,
Atrx, Fam151b, Trim37, Ube2i, Glrb, Cgas, Tagln3, Otx2, Eno2, Ncapg, St3gal6, Prokr1, Pwwp2a, Gabrb2, Arx, Smc4, Pex1, Brd8, Ndnf, Vps35, Megf9, Pcdha7, Gemin5, Gpm6b, Crk,
Adcy7, Neurog2, Tenm2, Pank3, Vrk2, Klhl14, Ano1, Shmt1, Mbtps1, Kmt2e, Hook3, Dmc1, Vcam1, Gon4l, Nek1, Rpl11, Pcm1, Ripply3, Ulbp1, Elp1, Dpp10, Homer2, Atl1, Inca1, Ccdc158,
Slc20a1, Hes3, Zdhhc20, Sltm, Ly75, Elavl4, Pcdhac2, Setx, Mef2c, Knstrn, Hp1bp3, Fgf8, Irx2, Kdm5c, En1, Eif5, Ankra2, Plekha1, Obi1, Fam181a, Slc32a1, Il17rd, Ibtk, Spag9, Eif4ebp2,
Hspa4, Thoc2l, Phf12, Map2, Wac, Prkar2a, Slc25a30, Pcdha4b, Ncapd3, Intu, Cntnap2, Cbx1, Lonrf2, Pogz, Taf1d, Wasl, Utp11, Srp72, Spred2, Alg6, Myh7b, Grem2, Ift70a2, Kcnq1ot1, Chd4,
Baz2b, Scg3, Wnt5b, Dclk1, Larp7-ps, Pcdha6, Phf10, Rbm24, Septin8, Ttbk2, Ralyl, Pou4f1, Lrrc34, Ankrd45, Got1l1, Med1, Robo1, Resf1, Hacd4, Smc6, Map7, Stx8, Wnt1, Xrn1, Igfbpl1,
Rufy2, Mecom, Scn1a, Appbp2, Cbl, Dusp26, Cib2, Adgrg1, Rbm39, Pou3f4, Wdr33, Atp4a, Ildr2, Vegfc, Snw1, Evi5, Ankrd12, Rufy3
